Organism: Homo sapiens
Source: Harmonizome dataset NIBR DRUG-seq U2OS MoA Box Gene Expression Profiles
Set type: drug perturbation
Association: gene-drug perturbation associations by differential expression of gene following drug perturbation
Measurement: gene expression by RNA-seq

Increased expression (432):
MT2A, TGM2, TIMP1, UPP1, KRT18, VGF, IMP4, CDC20, SDC4, SMAGP, HRNR, ZYX, PHLDA2, RHOF, EPHA2, PDLIM4, KIFC3, HMGA1, MAP2K3, CSRP1, ETV4, TIMM13, FOSL1, NEDD4L, ADRM1,
ZNF593, CSNK1E, SSR3, TOMM40, SLC3A2, SEMA7A, LINC02762, EXTL3, FXYD5, RRP1B, NOP16, PES1, PHC2, PLEC, ITGA3, RPS19BP1, WDR46, CDPF1, MFSD2B, SLC52A2, EFHD2, SEC61A1, MAFF, CLMB, NFKBIE,
CAVIN1, PPIF, SPNS1, TEAD4, IRAK1, PXDN, RNF145, POLR3H, DVL1, DNMBP, QSOX1, BCL2L1, NIBAN2, ARFGAP1, FOSB, AVPI1, KISS1, MRPL4, EXOSC4, PFN1, CLIC1, SERTAD1, PFDN2, RHOC, MAPKAPK2,
MAPKAPK3, CAPN15, ATP6V0B, ARPC4-TTLL3, PPP1R18, TAGLN, CLTB, MRPS34, BCL2A1, MMP9, E2F4, AUP1, BOP1, LTBR, MAP7D1, KRT17, RANGAP1, RNASEH2A, TSSC4, KRTAP2-3, ELOF1, LMNA, SH3GL1, RPS2, SNRPB,
RRP12, SLC7A5, NLRP3, MON1A, DHX37, IL11, TM4SF1, UBTD1, DUSP7, ITGB5, ITGA5, IPO4, KLF16, GAPDH, EIF5AL1, IMPDH1, NHP2, RSL1D1, SMTN, ERCC1, PPIB, RAB35, FASTKD4, FSCN1, CCL3,
TPD52L2, ATAD3B, NELFB, SYTL3, EMILIN2, RBM14-RBM4, PLOD3, GALE, HSD17B10, KCNN4, UBALD2, ARHGDIA, EIF3B, ARF1, AURKAIP1, IER3, CLPTM1, COTL1, RRP9, PTPN7, MRPS2, EIF6, GDF15, PPP1R14B, FOXD1,
SPHK1, WDR74, NSMF, YKT6, CDC42EP1, PUS1, MRPL36, DPH2, RALY, TXNRD2, MYL9, GADD45GIP1, PPP1R15A, TPM2, EIF3G, HRAS, RFTN1, B4GALT2, FMNL1, TMEM171, TANK, TMEM147, GRWD1, TMBIM6, PUF60,
PLAUR, NME1, RBM38, SCAMP3, POLR2C, SLC25A39, NUDC, FARSA, UBL4A, OSBP2, MYEOV, SCRIB, BYSL, PRELID1, NOL6, SLC9A1, PPY, SLC25A37, PLK1, ARPC5L, CD44, GRINA, ROBO4, MED15, ARHGAP25,
C11orf68, CSRNP1, PPAN-P2RY11, SNU13, PPM1F, CD59, MCL1, CD63, AEN, INF2, PIM3, WDR1, C11orf24, MLF2, PI4KB, SLC1A5, MRPL52, PYCR1, IFRD2, SRRT, TRIB3, SH3BGRL3, HMOX2, ARC, ITPA,
NPDC1, G0S2, CLUH, MOGAT1, MYO1E, LAMB3, SERPINA1, MRPL12, HGS, MRTO4, EHD1, PLK3, SAA2, MCAT, RRP7A, ZNF598, SLC5A6, LAMTOR1, TMED3, LBHD1, MSX1, OAZ2, DUSP5, PLAU, DUS1L,
NECTIN2, C8orf33, ZNF703, PSMD3, ENG, PLIN3, NAA10, OCIAD2, CXCL8, ATG4B, PRR7, RPUSD1, RPL8, ITM2C, FLNC, SSBP4, EGLN2, TSPAN4, TLNRD1, BAG6, IER2, STX1A, OAZ1, TLE3, SURF4,
ZNF316, PIEZO1, PLXNB2, AHSA1, ARHGAP22, NOP10, MYCT1, FLNA, C19orf25, FDX2, CDC42EP2, SLC35F6, TRPM2, USP36, NOP2, TWNK, PDCD11, SCG5, SYNJ2, DRAP1, RRAD, TRAPPC3, COL13A1, UBE2Z, PTX3,
ATP5F1D, ELOVL1, CCND1, HTN1, HHATL, OGFR, APOE, PQBP1, MEAK7, PCNX3, SLC27A4, PRPF19, FLAD1, ZFYVE27, ANTXR2, RBM42, GJB3, SRMS, CLN6, ZNF787, DMKN, MCRIP1, ETNK2, RHOT2, MAP1S,
GRPEL1, MAP3K11, ALG3, CD276, MRPS25, ARMC6, FKBP4, ELOA, SURF2, NSUN5, CHPF, RPL29, TPRA1, TNIP1, OTUB1, SZRD1, RAB1B, SLC39A13, LY6E, REXO4, LIMK2, FUS, EGR4, EXOSC5, CORO2B,
TAGLN2, CHMP1A, PLEKHM2, PDRG1, BCAP31, EMP3, TOR4A, LTBP3, WDR45B, ATAD3A, CIB1, IL1A, YDJC, KRT34, DPP9, EIF4EBP1, TPST1, BCL3, EXT1, CYB5R3, PPIH, HPCAL1, CCDC86, PHB2, CTNNBL1,
HM13, HSPA8, SH2B3, AXIN1, ILK, TSPO, CORO7-PAM16, RNASEK, SLC35C1, S100A2, RHOG, NFKB2, MYDGF, TSPAN17, AMPD2, CALM3, TADA3, MED10, TNFRSF12A, CDC34, MICALL1, ZFAND2B, YRDC, AGPAT2, RNF40,
MYBBP1A, NCLN, DNAJC5, MTLN, METTL26, MTCH1, THBS1, TAPBP, CD2BP2, NOP56, SCYL1, REXO1, DERL1, BCAR1, FHOD1, AAK1, DLGAP4, DNLZ, CTU1, GTF3C5, ZNF853, EDC4, HGH1, MYC, GPR3,
DOCK4, DRG2, TMEM205, INO80E, PGF, GDPD5, CAPNS1

Decreased expression (190):
TUBB, MAGED1, CPA4, PCLAF, TPM1, DHRS2, RRM2, CLPTM1L, LOXL4, PDLIM1, ACKR3, TMSB4X, TOP2A, TUBA1C, APOBEC3B, SOX4, CALM2, HSPA1A, BEX3, CYB5A, EDN2, CXCL14, JPT1, BMP4, MCM3,
SCD, STMN1, MUSK, KPNA2, ERG28, MCM6, MELK, MXD3, UBE2C, MAB21L4, FSTL1, SMAD6, PLCXD1, CACNB3, P4HA2, MAGED4B, GADD45B, TUBB4B, SREBF1, HAPLN1, GXYLT2, TMEM37, CXXC5, ANXA10, DUT,
LRRN1, C1QTNF2, FAM111A, NPC2, TPT1, IMPA2, DNAJC1, HNRNPDL, RHOBTB3, WFS1, MYH10, SERPINB6, TCEAL2, CDC6, SMIM29, MN1, TMSB15B, BRCA1, ZKSCAN2, JUND, AKIP1, TUBA1B, GABARAP, NAP1L1, TPGS2,
TUBA1A, ALDH3B1, CDK1, PCLO, UCP2, C19orf81, KTN1, C1orf198, GSTM4, DHRS1, PINK1, GLS2, HMGN3, VPS72, CBX2, ACYP1, HMGB2, CDCA3, AMPH, TMPO, ABLIM1, GINS2, KRT80, NOTCH3, WNT11,
ID1, LMCD1, MTA3, SDC2, HADH, CRYAB, ETAA1, CACFD1, MTHFD2, ARL6IP1, ERBIN, CKS1B, DSN1, TYMS, ARMCX2, FEN1, SCX, TRIM16, UQCRQ, SPACA6, SHOC1, RNF144A, SVIP, ATP5PO, SRP14,
CDKN3, ZNF467, MRPL33, PATL1, SNRPG, KRT10, AKR7A2, ARHGEF40, PDXK, NFIB, NDUFS2, ZXDB, PGRMC2, NUCKS1, UBE2V2, CEP192, BNIP3L, UGP2, CBY1, NPTXR, NDN, MAP1B, SMC4, GLO1, IDH1,
NREP, CCDC28A, SH3D19, RPS8, CHMP1B, CENPH, MRPS6, VMP1, PARP2, NDUFB1, CTSV, ZNF599, KREMEN2, TMEM106C, MAGED4, NUDT6, NUAK1, TMEM45A, ZMIZ1, ALOX5, CNFN, BPTF, TUBA3C, CALM1, TSEN15,
CDC45, N4BP1, FBXO5, NACA, HACD3, AP1M2, ARID1A, LANCL1, TUBB2B, ARHGAP24, ATP5IF1, EPDR1, PALLD, TLCD4, CEP78

Gene list: AA-30-BE85_10uM
Dose=10uM, 4,7-Dichloro-3-hydroxy-3-(2-(4-methoxyphenyl)-2-oxoethyl)indolin-2-one, EWS-FLI1 Inhibitors targeting EWSR1, FLI1 (Novartis, 44632017)
Link: https://pubchem.ncbi.nlm.nih.gov/compound/44632017
